Set: CPC001 VCAP 6H-skf 81297 hydrobromide-10.0
Species: Homo sapiens
Database: Enrichr library LINCS L1000 Chem Pert
Set type: genes differentially expressed after treatment with a drug or compound
Resource: https://clue.io/

Down-regulated or lower (10):
CHRDL1 DSG2 FGFR2 GNB5 IKBKB KYAT3 LPCAT4 NAXD NOTCH1 NRP1
